Organism: Homo sapiens
Source: Enrichr library LINCS L1000 CRISPR KO Consensus Sigs
Set type: genes differentially expressed after knockdown, knockout, mutation or overexpression of the named gene
Resource: https://maayanlab.cloud/sigcom-lincs/#/Download

Up-regulated or higher (244):
GTSE1, FZD2, MTA1, TXLNA, PCDH17, CASP7, AGPAT2, TMEM255A, KIF14, OLFM1, HOXC10, MAPKAPK2, RPL10, DCHS1, HELLS, OIP5, GAS1, CCL19, IRAK1, ADRA2A, MFAP4, CDV3, PCSK1, VASH1, CCT5,
SRSF5, CAPN15, SCAND1, DGCR8, LPCAT1, BEX1, NSD2, FIS1, FOXF1, HNRNPA3, GAL, LGR4, FBXO21, EEF1A2, PWWP3A, RUVBL1, APOC3, EPB41L3, LAP3, AURKB, FXYD6, COL6A2, GNA11, DICER1, PCOLCE,
CALML5, PIK3C2B, C4BPA, ANOS1, PDGFD, SLIT2, SERPINB4, LIG1, CPNE1, IGF1, MAEA, CA2, SLC6A8, LGALS4, TCF4, THBS4, PDZD2, HDAC6, PCMTD2, RHOBTB3, ZDHHC11, BTBD3, ICMT, LIMCH1, HOXC6,
TACC3, SLC35E2B, EXOSC10, TARDBP, PLCB3, LGALS3BP, PBX1, TENT5A, CPE, LSM5, PODXL, CDCA4, MTUS1, ADCY9, DNAJA3, HSD17B2, MFAP2, CDCA3, LIMA1, NKX2-2, PNN, C1QA, BST2, NFATC3, KIF20A,
RUFY3, RAD23A, NME3, IMPDH2, ENPEP, PDZK1, CRABP2, MSX1, ATP2A2, CIT, C7, SPINK1, PAXIP1, TIMELESS, TIMP1, TRIO, RGS5, PDLIM3, TRIP13, MATN2, CTBP1, DGAT1, S100A4, LUC7L3, TSPAN3,
ETS2, SPC25, IMPA2, CCNL2, DST, CDC45, DKK2, SLC75A1, APOB, MYBPC2, SLC25A1, INSR, PHF10, RBM6, EMP2, CYP2A6, PLAC8, TMEM176B, MMP3, L1CAM, UCKL1, PSMC3, SLC20A1, PLPP2, APOA1,
TNNI2, TTR, TENM3, TFF1, GABRE, KIF18B, MGAT4B, LPL, IFRD2, HOXB6, GOLGA8A, ACSL5, FABP4, TNNI1, AMDHD2, BMP2, FANCG, SPRY2, CD93, PRDX2, DUSP7, IGF2BP3, SDHA, RABEP2, ACKR3,
SRM, OBSL1, RTN2, RNF4, KIF23, GPC3, CGA, PLK1, SPRY4, NDUFB4, SCRIB, PLXNA2, TMEM204, LRIG1, TK1, HSPB8, RYR1, ESR1, NLGN4X, ASF1B, SPRED2, ETV5, USP13, MGLL, HNRNPA2B1,
NPTX2, REEP1, ADGRF5, CXCL14, SYNM, HNRNPR, PAFAH1B1, FUT1, FABP1, KLHL41, RET, FOXM1, TENT4A, SFN, DDX39A, SHOX2, PDLIM5, GSTT1, MYBL2, TFF3, MCM5, CARD10, PTP4A3, ASPN, DNMT1,
LAMA2, LY6E, HNRNPAB, SRSF6, HNRNPM, ATP5F1D, SUB1, NES, SEZ6L2, PCGF3, HDAC1, SASH1, FASN, SOWAHC, VPS28, SRSF1, SCG2, SDF4, SOX11

Down-regulated or lower (243):
CCDC28A, IPO13, LTF, SLC14A1, HSPA2, RIOK3, SRGN, ACOT13, IL1R1, TREM1, CAMK2N1, FAM171A1, BPGM, BST1, ARMCX3, SORT1, SAT1, SIK1, RGS4, NID2, NEDD9, NEBL, GJA1, MAPK1IP1L, FYB1,
TPD52L1, FKBP1B, NT5E, KRT15, MGAM, RARRES1, SYNGR3, CCNB1IP1, PTP4A1, ABI1, SH3BGR, SPTSSA, PRPF18, CHIC2, MAL, DDIT3, CD3E, ATF3, MMP8, VEGFC, CEMIP, STEAP1, TSPAN31, PSMB9, IRF6,
KDM5D, EVI2A, FOSL2, TSPYL5, IL2RG, RNASE6, SQOR, LTBP1, EIF1AY, MMP7, SPINT2, ORC4, ARHGAP26, CD48, TMEM106B, ZNF430, S100P, ADPRM, AKT3, IGFBP5, IPCEF1, RIT1, HTRA1, KYNU, SC5D,
YPEL5, HSPH1, PPP3CA, HS2ST1, ALOX5, SLC2A3, ELMO1, PTGS2, LARP6, RCBTB2, BMP4, JUNB, KLHL24, FTH1, ST3GAL5, EMX2, KRT7, ANXA1, GCA, KPNA4, UCHL1, CSGALNACT1, SSX2IP, ELF3, GPRC5A,
TNFRSF11B, LCN2, PCP4, ALCAM, LSP1, TRIM38, LY75, PERP, CHI3L1, PHYH, ACSM3, HSD17B12, RHOB, PTRH2, FAM107A, BEX4, VCAN, PDP1, MPO, DNAJB1, PADI2, TUFT1, COCH, ZFP36L2, PTPRO,
ENC1, DSP, DNAJB9, CSTA, MSMO1, CYP1B1, TNFAIP3, PTX3, INHBA, DEFB1, SPOCK1, PRKACB, JAG1, SLC25A46, UBE2L6, PLCB1, ID4, SLC47A1, TACSTD2, CXCL5, DEPTOR, QPCT, NPEPL1, DKK1, DYNC1I1,
MYB, TFDP2, RRAS, NUDT4, RGS10, BASP1, ICA1, GPX2, RRAGD, STK38L, LXN, UPK1B, TFPI2, PTK2B, SERPINB2, KCNN4, CRIPT, RAB11FIP2, HERPUD1, IL1RN, VSNL1, CTBS, SLC25A14, GCLC, SGCB,
KYAT3, NFE2, BCL2A1, SMURF2, FOXC1, KRCC1, TBC1D15, LEPR, SYT1, SLC16A4, MYO5A, LPAR6, CD86, TCEAL1, LMO4, AQP9, CKS2, S100A8, NCF2, CHI3L2, CRYL1, GALNT1, FCN1, PF4, FGR,
MICAL2, ADAMTS1, CD59, HLA-DQA1, CNOT4, SLC15A2, ALDH2, FGGY, MRS2, APOC1, TMCO1, CALB1, DHRS9, BCL10, FPR1, CDKN1A, RELB, EREG, PLBD1, HSPB1, HBD, GOLT1B, NAMPT, MMP12, CA12,
ZSCAN18, CTSS, GADD45B, LBH, FN1, NEU1, RNF111, TRIM22, WNT5B, LYRM4, GLIPR1, S100A9, CXCL3, HK1, CD9, CXCL8, CD52, BAMBI

Gene set: C19ORF35
